# Norepinephrine (hydrochloride)_HOP62

Organism: Homo sapiens
Source: Harmonizome dataset Tahoe Therapeutics Tahoe 100M Perturbation Atlas
Set type: drug perturbation
Association: gene-drug perturbation associations by differential expression of gene following drug perturbation
Measurement: gene expression by RNA-seq

Norepinephrine (hydrochloride) perturbation in HOP62 cell line (Tahoe Therapeutics)

Increased expression (100):
AHNAK TRIO CD44 SERPINE1 HMGA2 HSP90AB1 PLOD2 MT2A COL5A1 ITGA3 NDRG1 GBE1 FNDC3B HNRNPA2B1 SEPTIN9 ELL2 NPM1 DCBLD2 AKAP12 SMAD3 TPT1 ERRFI1 NIBAN2 PCBP3 MYH9
DUSP6 CANX SLC2A3 LDHA OGA ZFAND3 SIPA1L1 RPS12 ASPH PDE10A PTPRM FAM13A EXT1 MAP4K4 JARID2 NAP1L1 HSP90B1 ATP2B1 CAPRIN2 MLPH ANGPTL4 CRIM1 HIVEP2 EFNA5 APP
PABPC1 FLNB LOX COL7A1 UBR5 PCBP2 RPL4 RERE IL11 RPS3 ANKRD28 RASA3 PLEC SFTPA2 LOXL2 MT1E ATP13A3 RFX8 SFPQ DDX5 LRRFIP1 HIF1A DNAJC5 DYNC1H1 MT1X
UACA PPFIBP1 ZNF292 BACE2 COL6A3 SPAG9 RABGEF1 RPS8 SLC6A6 RUNX1 AFDN POFUT4 DST CAMTA1 AFF4 AGAP1 ITGA2 HSPA8 RB1CC1 ASAP1 WWTR1 EIF3A RNF24 ITPR3 ZNF638

Decreased expression (100):
- GAPDH (glyceraldehyde-3-phosphate dehydrogenase)
- IGF2 (insulin like growth factor 2)
- TMSB10 (thymosin beta 10)
- VIM (vimentin)
- EGR1 (early growth response 1)
- COL6A1 (collagen type VI alpha 1 chain)
- POTEF (POTE ankyrin domain family member F)
- CDH13 (cadherin 13)
- ACTG1 (actin gamma 1)
- P4HB (prolyl 4-hydroxylase subunit beta)
- PDIA3 (protein disulfide isomerase family A member 3)
- HSP90AA1 (heat shock protein 90 alpha family class A member 1)
- PTMA (prothymosin alpha)
- SPARC (secreted protein acidic and cysteine rich)
- CLMP (CXADR like cell adhesion molecule)
- CALM1 (calmodulin 1)
- PKM (pyruvate kinase M1/2)
- PFN1 (profilin 1)
- MYO10 (myosin X)
- NUCKS1 (nuclear casein kinase and cyclin dependent kinase substrate 1)
- TPM1 (tropomyosin 1)
- HMGA1 (high mobility group AT-hook 1)
- TPM4 (tropomyosin 4)
- IGFBP4 (insulin like growth factor binding protein 4)
- RRBP1 (ribosome binding protein 1)
- LGALS1 (galectin 1)
- CENPF (centromere protein F)
- COL1A1 (collagen type I alpha 1 chain)
- MAML3 (mastermind like transcriptional coactivator 3)
- DIAPH2 (diaphanous related formin 2)
- TPI1 (triosephosphate isomerase 1)
- GNAS (GNAS complex locus)
- MSN (moesin)
- TANC2 (tetratricopeptide repeat, ankyrin repeat and coiled-coil containing 2)
- CYB5R3 (cytochrome b5 reductase 3)
- TGFBI (transforming growth factor beta induced)
- NAV3 (neuron navigator 3)
- RPL8 (ribosomal protein L8)
- RAI14 (retinoic acid induced 14)
- ASTN2 (astrotactin 2)
- MAP1B (microtubule associated protein 1B)
- IL1B (interleukin 1 beta)
- RPS6 (ribosomal protein S6)
- S100A10 (S100 calcium binding protein A10)
- SH3BGRL3 (SH3 domain binding glutamate rich protein like 3)
- CXCL8 (C-X-C motif chemokine ligand 8)
- ADAMTS6 (ADAM metallopeptidase with thrombospondin type 1 motif 6)
- TINAGL1 (tubulointerstitial nephritis antigen like 1)
- PPIB (peptidylprolyl isomerase B)
- COL6A2 (collagen type VI alpha 2 chain)
- FMN1 (formin 1)
- FTL (ferritin light chain)
- MYL12A (myosin light chain 12A)
- MAP1LC3B (microtubule associated protein 1 light chain 3 beta)
- TUBB (tubulin beta class I)
- TOP2A (DNA topoisomerase II alpha)
- RPL32 (ribosomal protein L32)
- TMEM165 (transmembrane protein 165)
- PHLDA1 (pleckstrin homology like domain family A member 1)
- F3 (coagulation factor III, tissue factor)
- LOC102724023 (glutamine amidotransferase class 1 domain containing 3B)
- RPS19 (ribosomal protein S19)
- RPLP1 (ribosomal protein lateral stalk subunit P1)
- NALF1 (NALCN channel auxiliary factor 1)
- KIRREL3 (kirre like nephrin family adhesion molecule 3)
- TUBB6 (tubulin beta 6 class V)
- ZBTB20 (zinc finger and BTB domain containing 20)
- RPS23 (ribosomal protein S23)
- RPL35A (ribosomal protein L35a)
- WASF2 (WASP family member 2)
- ANKRD12 (ankyrin repeat domain 12)
- TAGLN2 (transgelin 2)
- KCNMA1 (potassium calcium-activated channel subfamily M alpha 1)
- FUS (FUS DNA/RNA binding protein)
- PRH1 (proline rich protein HaeIII subfamily 1)
- HMGB1 (high mobility group box 1)
- RIN2 (Ras and Rab interactor 2)
- S100A9 (S100 calcium binding protein A9)
- RPL34 (ribosomal protein L34)
- PPDPF (pancreatic progenitor cell differentiation and proliferation factor)
- PLEKHA5 (pleckstrin homology domain containing A5)
- CALD1 (caldesmon 1)
- ENO2 (enolase 2)
- KIAA1549L (KIAA1549 like)
- DIAPH3 (diaphanous related formin 3)
- ADAMTS12 (ADAM metallopeptidase with thrombospondin type 1 motif 12)
- FRMD4A (FERM domain containing 4A)
- ITPR2 (inositol 1,4,5-trisphosphate receptor type 2)
- ITGB1 (integrin subunit beta 1)
- PRR11 (proline rich 11)
- PLS3 (plastin 3)
- COL4A5 (collagen type IV alpha 5 chain)
- BCAT1 (branched chain amino acid transaminase 1)
- RPS21 (ribosomal protein S21)
- ATN1 (atrophin 1)
- MBD5 (methyl-CpG binding domain protein 5)
- SIPA1L3 (signal induced proliferation associated 1 like 3)
- S100A2 (S100 calcium binding protein A2)
- TMEM263 (transmembrane protein 263)
- RPS15 (ribosomal protein S15)
